Set: FES knockdown 96h HT29
Species: Homo sapiens
Database: Enrichr library L1000 Kinase and GPCR Perturbations
Set type: genes differentially expressed after knockdown, knockout, mutation or overexpression of the named gene
Resource: https://clue.io/

Up-regulated or higher (300):
GPATCH3, GNL3, TMEM8B, PILRA, FAM3A, MEPE, GPATCH8, ZNF408, MCM3AP, ASIC3, PNOC, PRSS53, MCTS1, KCNAB3, SUMO2, TTF1, ZNF335, CSF2, SLC12A8, MMP24, GAPDH, ELOC, NF1, BCL9, MBL1P,
SPTBN5, NDUFV1, ADRB2, CSNK2A2, CTAGE11P, PFKFB2, ADAMTS12, NOL8, CT55, KLRD1, TNFSF12, SH2D3C, ARHGAP33, EBLN2, LINC00652, NDUFB3, SFSWAP, SCN10A, ARAP1, CD3G, RPLP2, LGI2, MX1, NYX, IL36RN,
GPSM3, NUDCD3, MPHOSPH10, LAMC2, SH3PXD2A, APBA3, ADCY1, MEGF8, IL25, RBFA, TEX13B, IL21R, KCNJ3, SLC39A2, RAB3B, PIM2, CDC42EP2, ATAD5, ITGAM, PPP2R5C, CDC123, RTF2, DEFB126, NPHS2, SETDB1,
OR12D3, CETN1, SHARPIN, KCNA2, PNMA3, HMOX2, SKIC2, RPGRIP1, GALNT2, SEMA6D, LINC00574, PNN, HLA-F-AS1, PHF8, HEMK2, GKN1, NGLY1, SCIN, ZNF574, RAB22A, PSG11, BTN1A1, PSMB2, TAAR5, EIF4EBP1,
ROPN1B, EXTL1, TRMT61A, SULT1C2, LAGE3, GTF3C2, ZNF550, CCZ1, FLNB, RGS6, IFNA7, RPL26, ATP8A2, DYNLL1, SYT12, PLD2, FKSG49, RUNX1-IT1, SLC31A1, UBA5, NDUFB6, NPEPL1, SLC24A2, FBXW10B, CCDC7,
COX7C, POLE, ANGEL1, DCLK2, RPL15, NEFL, U2AF2, STEAP1B, KIF3B, SH3BP1, LTBP2, HLA-DRB6, LOC441601, KCNJ5, LINC02249, ASAP1-IT1, FSCN3, P2RY4, GSK3A, PRDM13, KRTAP1-1, GPR65, SLC4A10, HRG, STARD8,
CEBPE, NRXN3, DNAJC16, IFFO1, DHDDS, TIMM17A, NAP1L2, ATRX, TEX264, ATP11A, CLCA2, SURF1, MIS18BP1, SLC6A13, CRY2, LCOR, SETX, FOXD2, SH3TC2, A4GNT, MC3R, CYP11B2, NAALADL1, NUP88, INTS15,
RAB35, RBM25, FAM120A, POLG, ACTG1, USP32, NENF, STOML2, EHMT1, ZNF609, IGHG1, PCDHB8, RPS15, COPZ2, SLITRK3, MYC, COMMD4, NCR1, B3GAT1, NDOR1, KRT37, TAT, EPO, SLC22A14, ZNF37BP,
NPY6RP, DND1, OPRPN, BTBD18, SLC16A10, LOC647070, LOC100507424, GML, FOXN1, VPS13A, PACS2, KLHL18, MOSPD3, RSU1, SNX15, CCT8L2, IFNA1, RDH8, RNF17, DNAAF5, ARHGEF15, GFRA2, SSR4, HMX1, CBLB,
CD40LG, LOC339290, TRIM31, LUZP4, CHRNA6, PYHIN1, TAOK3, KRT38, PIWIL2, USP29, H6PD, PIN4, RAB4B, CHRNB3, KLK13, ZRSR2, TUB, LRRTM2, LSM14B, DCC, EIF2S2, CYP17A1, ATXN8OS, TMEM74B, TEX28,
MGAT5, FCHO1, LIMK1, CABP5, SLC1A4, EPB41L5, GNA11, FASTK, SLC19A4P, FTSJ1, TAF12, IL22, PTPN22, KIF21B, BEST1, RINT1, CYBC1, ATXN7, AK4, TNFRSF9, ZBTB40, ATXN1, PKIG, TRAPPC10, ZNF133,
RPL13P5, SH2B1, CNTNAP1, HOXB2, GCM1, EIF3E, SBSPON, MTIF2, GFM1, TNN, SMYD2, POLR2J4, MAT2A, OR6A2, CHCHD2, PIK3CD, IRF4, LINC00474, POP7, GAS7, TNK1, USP2, NR6A1, SIGLEC7, RPL6

Down-regulated or lower (300):
ACAT2, ACTR3B, ACVR2A, ADNP2, AFF4, AGMAT, ANKRD27, ANTXR1, ANXA13, AOC4P, AREG, ARFGAP3, ARHGAP28, ARR3, ARRB1, ASMTL-AS1, ATP1B1, ATP1B3, ATP2B3, ATP5MC2, ATP6V1D, ATXN7L1, BAAT, BCAN, BICRAL,
BMP8A, BTNL2, C5AR2, CABP2, CACYBP, CADM4, CASP5, CASR, CAT, CCAR2, CCDC106, CCDC25, CCDC81, CCDC93, CD302, CD37, CD8B, CDC14A, CDH20, CDK4, CDX4, CERS4, CFL1, CHAF1A, CHRND,
CIC, CLTB, COBLL1, COLQ, COQ6, CPEB3, CTDP1, DDX25, DDX28, DGCR6L, DHX16, DKFZP434C153, DKFZP586I1420, DMD, DNAAF1, DNAJC6, DNAJC8, EBI3, ELAC1, ELP4, ENPEP, ENTPD5, EP300, EPB42, ERBB2,
EXOG, FAAP24, FAF1, FBXL2, FCAR, FETUB, FLJ11292, FLT4, FMO4, FNDC4, FOCAD, FOS, FOXM1, FOXN3, FXN, FXYD7, GABRG3, GADD45GIP1, GBA3, GCAT, GNA13, GNPDA1, GPD2, GPKOW, GPR135,
GPR52, GSTM2, GSTT2, GUCY1B1, GZMH, H2BC3, H2BC9, H4C13, H4C4, HACD3, HCN2, HDGFL3, HHEX, HNMT, HOMER2, HOXA6, HSF2BP, HTR2C, HTR7, ICMT, IGFBP1, IGFBP2, IKBKB, IL1A, IL33R,
IL4, IMPACT, INS, IST1, ITGB5, JMJD1C, KCNK15, KDSR, KIF22, KIR3DX1, KLHL1, LBR, LMO1, LOC100130741, LOC100287590, LOC145678, LOC257152, LRIT1, LUZP2, MAB21L2, MADCAM1, MBOAT7, MDFI, MED13, MIOS,
MLH3, MMP17, MRPS31, MTHFD2, MTMR6, MTNR1A, MYH13, MYO6, N4BP1, NCR2, NDUFA9, NDUFS1, NFE2L1, NME7, NPTXR, NPY4R, NR4A1, NTS, NTSR1, NUDT13, OBSL1, OPRL1, OR7E14P, ORC4, OTOF,
PBLD, PCDHA3, PCDHB1, PCDHB11, PDE11A, PDGFB, PDSS2, PDX1, PEX13, PFDN1, PFKFB1, PHAF1, PHF3, PLEKHH3, PLP2, PLS1, POU3F1, POU6F2, PPP1CB, PRIM2, PRKAA2, PRKAB1, PRKACG, PRPF40A, PSMA1,
PSMC6, PTPN21, PTPRM, PTTG1IP, RAB26, RAB2A, RB1, RBBP8, RBBP9, RBM12B-AS1, RDH16, RFPL2, RFX3, RGL2, RGS7, RMND1, RNF2, RNF41, RPS29, RPS3A, RTN4, S100A1, SCAND2P, SEC24A, SECISBP2L,
SEMG1, SETD3, SGCD, SGF29, SHC3, SIX5, SLC12A5, SLC14A2, SLC25A17, SLC25A42, SLC27A6, SLC30A5, SLC35A1, SLC35B1, SLC5A6, SMAD4, SMARCD1, SNAP23, SPATS2, SPHK2, SSX2IP, STK11, STMN3, STOML1, STX7,
SULT1A2, TAAR3P, TAB1, TAF5, TARBP2, TBC1D10B, TBC1D15, TBK1, TBL1Y, TCERG1, TCP11L1, TCTN1, TESPA1, TEX30, THOC5, THOP1, THRA, TKFC, TLX2, TMEM231, TMEM242, TMEM248, TMEM40, TMEM50A, TMF1,
TNFRSF21, TOPBP1, TP53AIP1, TRIM17, TRIM5, TSN, TUT1, USH1C, USO1, VDAC1, VIPR2, VPS13D, VPS53, VRK3, VSIG10, WLS, WSB2, XAB2, ZFR2, ZNF124, ZNF613, ZSCAN12, ZSCAN16, ZSCAN32, ZXDB
